# CPC019 HT29 6H-BRD-K76691125-10.0

Organism: Homo sapiens
Source: Enrichr library LINCS L1000 Chem Pert
Set type: genes differentially expressed after treatment with a drug or compound
Resource: https://clue.io/

Up-regulated or higher (21):
ABHD5 ABL1 AKT2 ARHGAP28 BAZ2A CA12 CAPRIN1 CD6 CFAP45 CHI3L1 DSG2 EID1 ETS2 FUBP1 GM2A GYG2 HADHB IL6 MELK NOTCH1 PRLH

Down-regulated or lower (16):
PHKA1, TANK, NOS2, ARHGAP28, L1CAM, DHRS9, HUS1, IL16, DEFB1, RPAP1, BMAL1, APMAP, PNMA2, TRPM3, FGF14, LOC100170939
